Gene set: Cobalt dichloride hexahydrate 24643 rat GSE51207 sample 3114
Species: Rattus norvegicus
Database: Enrichr library Drug Perturbations from GEO
Study: GSE51207
Set type: genes differentially expressed after treatment with a drug or compound
Resource: http://www.ncbi.nlm.nih.gov/geo/

Up-regulated or higher (271):
Abcb6, Abcc3, Abcc4, Acsm2, Adamts1, Adh1c, Adh5, Adh7, Ak4, Akr1b15, Akr1c12, Akr1c19, Akr7a3, Alcam, Aldh1a1, Aldh1a7, Aldh1l1, Aldh3a1, Aldoa, Alkbh7, Ankrd37, Anxa8, Aox1, Apln, Arhgap11a,
Arl11, Asf1b, Aurka, Aurkb, Bach1, Bambi, Bard1, Bcs1l, Bhlhe40, Birc5, Blvrb, Bnip3, C8g, Ccdc77, Ccrl2, Cct7, Cd200r1l, Cd59b, Cdc20, Cdca8, Cdkn2d, Cds2, Cdyl2, Cenpf, Ces1c,
Ces1d, Ces1e, Ces1f, Cfap184, Cgrrf1, Chpf2, Cited1, Ckap2, Cks2, Clip1, Col15a1, Coq6, Coro6, Coxfa4l2, Cpeb1, Cplx2, Creg1, Cryl1, Csrp1, Ctsd, Cxcl10, Dcxr, Ddit4, DDIT4L2, Decr2,
Depdc1b, Diaph3, Dlgap5, Dnajc12, Dusp12, Eef1akmt2, Eepd1, Egln3, Eif2b3, Entpd5, Epb41, Ephx1, Ercc1, Ero1a, Espl1, Fam110a, Fam110b, Fancb, Fbxo5, Fmo1, Fn3krp, Foxm1, Frs3, G6pd, Gbe1,
Gclc, Gclm, Gli4, Glyatl2, Gnat3, Gpi, Gsr, Gsta1, Gsta3, Gsta4, Gsta5, Gstm1, Gstm2, Gtse1, Gys1, Hap1, Hddc3, Hectd3, Higd1a, Hjurp, Hmmr, Hmox1, Hpse, Hsf4, Hspb6,
Igfbp6, Kcne3, Kcne4, Kdm3a, Keap1, Kif11, Kif18b, Kif20b, Kif22, Kifc1, Klf5, L3mbtl2, Ldha, LILRB3L, Lmna, Lmnb2, Lnx2, LOC100362543, LOC100363662, LOC683463, LOC685111, LOC685305, LOC686862, LOC688261, Uqcc3,
Lypd2, Lyst, Macrod1, Maff, Man2a1, Map2k3, Me1, Melk, Mrpl23, Mt1a, Mtarc1, Mxd3, Nabp1, Nampt, Ncoa4, Ndufaf3, Nol3, Nqo1, Nudt12, Nuf2, Nusap1, Nxt2, Ocrl, Olfml1, Osr2,
P2ry2, P4ha1, Pbk, Pdk1, Pfdn5, Pfkl, Pgk1, Pgrmc1, Pir, Plk1, Ppip5k1, Prickle1, Prkag3, Psmb3, Psmd5, Psrc1, Ptges2, Ptgr1, Ptgs1, Pycard, Rad52, Rassf6, Rbp4, Rcan2, Smim29,
RGD1565975, Rex1bd, Rnd3, Rtn4r, Fam72a, Rusc2, S100a4, Sack1d, Sapcd2, Sccpdh, Scpep1, Sema6a, Sh2b3, Sh3tc1, Shpk, Slc17a1, Slc17a3, Slc1a4, Slc22a3, Slc2a1, Slc35a2, Slc40a1, Slc48a1, Slc22a18, Slc7a11,
Snx10, Spp1, Spta1, Sqstm1, Srxn1, Ssbp3, Steap1, Styxl1, Sun2, Tapbp, Tbc1d5, Tbce, Tceal8, Tfrc, Tinf2, Tmem205, Tnik, Top2a, Tpi1, Tppp, Traip, Trim16, Troap, Tsku, Tspan17,
Txnrd1, Ube2c, Ube2o, Ube2t, Ugdh, Uggt1, Ugt2a1, Ugt2b1, Ugt2b34, Ugt2b15, UGT2B17, Ugt2b7, Vegfa, Vps4a, Wee1, Wfdc1, Wnt4, Zbtb7b, Zfand2a, Zfp654, Zkscan5

Down-regulated or lower (329):
A1I3, Abcb1a, Abcb1b, Abcb4, Abcg5, Abcg8, Abr, Acaca, Aco1, Acot2, Acox2, Adamts4, Adamts7, Adgrg6, Adtrp, Afmid, Agmat, Ahsg, Aldob, Angptl4, Ankrd1, Anpep, Anxa4, Aox4, Apcs,
Aqp8, Areg, Arl4c, Arl6ip6, Atp1a2, Azgp1, Bcas1, Blnk, C2cd3, C2cd5, C4a, C5, C8a, C9, Calml4, Camkmt, Capn6, Casp12, Casp3, Casq1, Cav2, Ccdc125, Ccdc141, Ccdc80, Ccn1,
Ccn2, Cd24, Cd55, Cdc14a, Cdh17, Cdh3, Cert1, Cfb, Chchd5, Chd3, Chdh, Chp1, Cidec, Cldn2, Clec2d, Clic5, Nat8f5, Cndp1, Cnpy4, Col9a1, Cp, Cpa2, Cpb2, Cpm, Crem,
Crot, Crppa, Cryab, Crybg2, Cspg5, Ctsc, Cxadr, Cxcl1, Cxcl9, Cxcr3, Cyb561d2, Cyp1a2, Cyp2b2, Cyp2b3, Cyp3a9, Cyp4f17, Dclre1a, Ddah1, Ddc, Dgka, Dhcr24, Dio1, Dixdc1, Dmrt1, Dnase1l3,
Dusp6, Dync1i1, Dync2li1, Eeig2, Ehf, Elf5, Elovl6, Esyt3, Etnk1, F5, Fam227a, Fam25a, Fasn, Fga, Filip1l, Fn1, Fos, Foxq1, Fut4, G6pc1, Gadd45b, Gamt, Gckr, Gna14, Gng3,
Gpnmb, Gpr88, Gpx1, Gys2, H2ac25, H2bc21, Hacl1, Hbegf, Hdac11, Hectd4, Herc6, Hgfac, Hivep1, Hmgcs2, Hp, Hpd, Hspa2, Hsph1, Htra1, Icam1, Id4, Ildr2, Inhbb, Inhbe, Inpp5a,
Irak2, Irs2, Itih1, Itih2, Itih3, Itih4, Itpr1, Jmjd8, Jun, Kdsr, Kif12, Kifc3, Klrb1a, Kng1, Kng2, Krt36, Lim2, Limd2, Lmcd1, Angptl8, C1h10orf143, LOC100362824, LOC100912222, C13h1orf116, Pgcka1,
LOC501476, Casd1, Thbs3, Tcim, Lpcat1, Lrp2, Ltbp1, Man1a1, Mansc1, Map1lc3a, Masp1, Matn3, Mboat1, Mia, Mmp7, Mybphl, Myh14, Mylk, Myo16, Myof, Myzap, Nat8, Ncoa7, Nedd9, Nek5,
Niban1, Nostrin, Npas2, Nr0b2, Nr1d1, Nrp1, Olfml3, Onecut2, Orc1, Nupr1, Pak1, Palmd, Paqr8, Pbx3, Pcca, Pde11a, Pde4dip, Pdgfa, Pgc, Pigr, Pik3c2g, Pkdcc, Pkia, Plaat3, Plat,
Plekhb1, Plg, Porcn, Postn, Ppp1r36, Prnd, Proc, Prr15l, Prss30, Prtfdc1, Psca, Ptpre, Ptprg, Ptprm, Pvr, Pzp2, Qtman, Rabl3, Rasgrp3, Rasl11b, Rbks, Rbp7, Stra6l, Elapor1, Myb,
Sult6b2, Serpinb9b, Selenoh, Mab21l4, RGD1565184, Slc23a4, Rhoh, Rhpn2, Rnd1, Rsad2, RT1-S3, Rtp4, Rufy1, Sbsn, Sema5a, Serpina1, Serpina10, Serpina11, Serpina6, Serpinb9, Sh3bgr, Sh3bp5l, Shank3, Shisa4, Slc1a2,
Slc29a1, Slc2a2, Slc31a2, Slc38a4, Slc3a1, Slc43a2, Slc66a2, Slc7a7, Slco1a5, Sms, Sned1, Snn, Spo11, Spp2, Spry2, Stau2, Sult1c2, Sult1c2a, Sv2a, Sytl2, Sytl3, Tasp1, Tdrp, Tenm3, Tesc,
Tff3, Tgfb3, Tgm2, Thada, Them5, Tifa, Tm4sf20, Tmcc3, Tmem106a, Tmem198b, Tmem50b, Tnfaip6, Tnfrsf12a, Tnfrsf9, Tom1l1, Tpmt, Trim2, Trmt10a, Trpm3, Tsga13, Ttr, Unc5cl, Uox, Vcan, Vnn1,
Vps13c, Vtn, Ypel4, Zfp341
